Gene list: Riluzole hydrochloride_NCI-H460
Species: Homo sapiens
Database: Harmonizome dataset Tahoe Therapeutics Tahoe 100M Perturbation Atlas
Description: Riluzole hydrochloride perturbation in NCI-H460 cell line (Tahoe Therapeutics)
Set type: drug perturbation
Association: gene-drug perturbation associations by differential expression of gene following drug perturbation
Measurement: gene expression by RNA-seq

Increased expression (100):
GRAMD1B, PM20D1, EEF2, TBXT, NONO, GDA, COL5A2, DST, ADARB2, TMSB10, RPL35A, LOC112694756, EPB41L3, HNRNPA1, TRIO, CD109, P3H2, TNIP1, FTL, RPL37, IGFBP3, YBX3, RPL3, ZEB2, TPT1,
PDLIM5, RAB3B, FTH1, RPLP1, CTSL, TMSB4X, SPOCK1, HNRNPA2B1, NCOR2, CTIF, SLC39A8, HLA-A, HLA-B, RPL11, RPLP0, SRRM2, MSN, RPS27, SPTBN1, RPS19, B2M, CENPF, MT2A, MYH9, ESYT2,
RPS6, RPS4X, RPL36A, PDE10A, DCBLD2, DYNC1H1, BNIP3, RPL37A, BHLHE40, CDH11, SLC2A13, BCAR3, HSPA8, ITPK1, NPAS2, SLC7A2, CEP72, EGR1, RPL31, EEF1G, OASL, ALPK2, RPL36, ANTXR1, PITPNC1,
KPNB1, LAMC1, RPL35, RPS17, PHLDB2, RPL19, DOCK5, PRKAR1A, MAP7, CEP250, RPH3AL, RPL9, KMT2D, HNRNPU, RPS21, MKI67, DUSP4, OLFML2A, MAP4K4, SCARA5, NUMA1, EIF4H, SFTPA2, ZC3HAV1, IGF1R

Decreased expression (100):
- GAPDH (glyceraldehyde-3-phosphate dehydrogenase)
- HSPA5 (heat shock protein family A (Hsp70) member 5)
- HSP90B1 (heat shock protein 90 beta family member 1)
- FN1 (fibronectin 1)
- CD55 (CD55 molecule (Cromer blood group))
- EFNA5 (ephrin A5)
- GBE1 (1,4-alpha-glucan branching enzyme 1)
- CANX (calnexin)
- TM4SF1 (transmembrane 4 L six family member 1)
- NAMPT (nicotinamide phosphoribosyltransferase)
- UBC (ubiquitin C)
- SCD (stearoyl-CoA desaturase)
- AGAP1 (ArfGAP with GTPase domain, ankyrin repeat and PH domain 1)
- VCL (vinculin)
- CXCL8 (C-X-C motif chemokine ligand 8)
- PDE3A (phosphodiesterase 3A)
- PSD3 (pleckstrin and Sec7 domain containing 3)
- ASH1L (ASH1 like histone lysine methyltransferase)
- MCL1 (MCL1 apoptosis regulator, BCL2 family member)
- PDIA3 (protein disulfide isomerase family A member 3)
- TFPI2 (tissue factor pathway inhibitor 2)
- VIM (vimentin)
- P4HB (prolyl 4-hydroxylase subunit beta)
- INTS6 (integrator complex subunit 6)
- HERC4 (HECT and RLD domain containing E3 ubiquitin protein ligase 4)
- MDM2 (MDM2 proto-oncogene)
- RABGEF1 (RAB guanine nucleotide exchange factor 1)
- ADAMTS6 (ADAM metallopeptidase with thrombospondin type 1 motif 6)
- PABPC1 (poly(A) binding protein cytoplasmic 1)
- LRPPRC (leucine rich pentatricopeptide repeat containing)
- SLC38A2 (solute carrier family 38 member 2)
- NPM1 (nucleophosmin 1)
- ERO1A (endoplasmic reticulum oxidoreductase 1 alpha)
- MBD5 (methyl-CpG binding domain protein 5)
- ZSWIM6 (zinc finger SWIM-type containing 6)
- AUTS2 (activator of transcription and developmental regulator AUTS2)
- ABL2 (ABL proto-oncogene 2, non-receptor tyrosine kinase)
- RPS27A (ribosomal protein S27a)
- SRGN (serglycin)
- BIRC6 (baculoviral IAP repeat containing 6)
- USP34 (ubiquitin specific peptidase 34)
- SLC2A3 (solute carrier family 2 member 3)
- PLCB1 (phospholipase C beta 1)
- MKLN1 (muskelin 1)
- EIF4A1 (eukaryotic translation initiation factor 4A1)
- SEC31A (SEC31 homolog A, COPII component)
- NBEAL1 (neurobeachin like 1)
- HSP90AB1 (heat shock protein 90 alpha family class B member 1)
- MAP4 (microtubule associated protein 4)
- ARID4B (AT-rich interaction domain 4B)
- RTN4 (reticulon 4)
- RBMS3 (RNA binding motif single stranded interacting protein 3)
- CTNNA1 (catenin alpha 1)
- ATP1B3 (ATPase Na+/K+ transporting subunit beta 3)
- NF1 (neurofibromin 1)
- PDIA6 (protein disulfide isomerase family A member 6)
- AHNAK (AHNAK nucleoprotein)
- KMT2E (lysine methyltransferase 2E (inactive))
- JMJD1C (jumonji domain containing 1C)
- ARIH1 (ariadne RBR E3 ubiquitin protein ligase 1)
- SRGAP1 (SLIT-ROBO Rho GTPase activating protein 1)
- GOLGA4 (golgin A4)
- ASPH (aspartate beta-hydroxylase)
- RAB1A (RAB1A, member RAS oncogene family)
- CDK13 (cyclin dependent kinase 13)
- NAP1L1 (nucleosome assembly protein 1 like 1)
- ANKHD1 (ankyrin repeat and KH domain containing 1)
- AKT3 (AKT serine/threonine kinase 3)
- CUX1 (cut like homeobox 1)
- FNDC3A (fibronectin type III domain containing 3A)
- ITGB1 (integrin subunit beta 1)
- FNIP1 (folliculin interacting protein 1)
- PDIA4 (protein disulfide isomerase family A member 4)
- DIAPH2 (diaphanous related formin 2)
- CNOT1 (CCR4-NOT transcription complex subunit 1)
- RAP1B (RAP1B, member of RAS oncogene family)
- DENND1A (DENN domain containing 1A)
- TAF1D (TATA-box binding protein associated factor, RNA polymerase I subunit D)
- POLR2A (RNA polymerase II subunit A)
- FNDC3B (fibronectin type III domain containing 3B)
- SPDYA (speedy/RINGO cell cycle regulator family member A)
- PUM2 (pumilio RNA binding family member 2)
- LMAN1 (lectin, mannose binding 1)
- AP3B1 (adaptor related protein complex 3 subunit beta 1)
- CNOT2 (CCR4-NOT transcription complex subunit 2)
- PSMD14 (proteasome 26S subunit, non-ATPase 14)
- USP15 (ubiquitin specific peptidase 15)
- MCTP1 (multiple C2 and transmembrane domain containing 1)
- ADGRD1 (adhesion G protein-coupled receptor D1)
- IMMP2L (inner mitochondrial membrane peptidase subunit 2)
- CTNND2 (catenin delta 2)
- ASCC3 (activating signal cointegrator 1 complex subunit 3)
- VMP1 (vacuole membrane protein 1)
- CCDC88A (coiled-coil and HOOK domain protein 88A)
- SOD2 (superoxide dismutase 2)
- USP53 (ubiquitin specific peptidase 53)
- GPRC5A (G protein-coupled receptor class C group 5 member A)
- DHRSX (dehydrogenase/reductase X-linked)
- PLEKHA5 (pleckstrin homology domain containing A5)
- MBNL1 (muscleblind like splicing regulator 1)
